Rnaseq Skeletal Muscle Fundc1-Mko GSE99803 1
Mus musculus, Enrichr library RNAseq Automatic GEO Signatures Mouse

Study: GSE99803
Set type: genes differentially expressed between conditions of a GEO RNA-seq study

Up-regulated or higher (249):
2310002L09Rik, 2510009E07Rik, A930018M24Rik, Abcb1b, Ablim3, Acaca, Actr3b, Acy1, Adgrf5, Adgrg1, Adgrl4, Ankrd13b, Ankrd33b, Ankrd37, Ano5, Arhgef15, Arl14ep, Asb12, Asb15, Atxn7, Avil, BC048546, Bmal2, Btbd7, Btnl7-ps,
C2cd2, Ca2, Cables2, Camp, Carnmt1, Cav1, Cav2, Cbfa2t3, Ccdc112, Ccdc188, Ccdc6, Ccdc85a, Ccng1, Cd200, Cd274, Ces1f, Cfap52, Cfd, Chd6, Cldn3, Cldn5, Clec1a, Col24a1, Cox6c, Creb1,
Crip2, Cul3, Cyp1a1, Cyp2e1, Cyyr1, D430041D05Rik, D930048N14Rik, Dhrs4, Dhrs7c, Dusp8, Dysf, Egfl7, Eif3j2, Erdr1x, Esco1, Etl4, Fabp4, Fam120a, Fam193b, Fam78a, Fasn, Faxdc2, Fgf11, Fgf6, Fgl1,
Flt1, Fmo1, Fnbp1l, Foxo4, Fpr2, Frat2, Frzb, G0s2, Galnt15, Gbp10, Gen1, Gid4, Gimap6, Glt28d2, Gm10132, Gm10642, Gm13199, Gm13301, Gm13302, Gm14434, Gm16042, Gm19085, Gm1968, Gm28036, GM28048,
Gm28661, Gm42715, Gm42785, Gm43302, Gm6211, Gm6741, Gm7367, Gm9978, Gng11, Gng2, Gstm1, Gstp2, Gucy1a1, Gvin1, H1f10, H2-T7, Hdac7, Heca, Hecw2, Hoxb4, Hoxc6, Hoxc8, Ice1, Id1, Ifi203,
Ifi208, Igtp, Ikzf5, Ints6l, Irgm2, Jcad, Kcna7, Kcnc4, Kcng4, Kcnn2, Kdm6b, Khdc4, Kif1b, Kit, Klhdc1, Lamb2, Lifr, Lmx1b, Lratd2, Lrp2bp, Ly6c1, Maob, Map3k9, Mdga1, Megf11,
Mff, Mlf1, Mob3c, Ms4a4b, Msh4, mt-Atp6, mt-Atp8, mt-Nd2, mt-Nd3, Mta1, Mtmr10, Mtrnr2l7, Mup10, Myct1, Myoz1, Nol4l, Notch1, Nr4a3, Osgin1, Parp8, Pcdhgb7, Pcmtd1, Pdgfb, Pfkl, Phactr1,
Pik3r6, Pitpnm2, Pkp4, Plaat3, Plpp7, Podxl, Pogk, Ppargc1a, Prag1, Prss35, Psme4, Pygo1, Rab3c, Ramp1, Rapgef2, Rasgrp2, Rasgrp3, Rdh16, Rdm1, Retn, Retnlg, Rexo1, Rgs3, Rgs4, Rgs5,
Ric8b, Rps27rt, Scd1, Sec14l5, Sec22c, Sema6c, Septin4, Serpine2, Sirt1, Slc25a1, Slc26a1, Slc29a2, Slc38a3, Slc40a1, Sltm, Smarca1, Snai3, Sorbs2, Spaar, Spin1, Spopl, Srek1, Sult1a1, Tab2, Taf4,
Tdrd7, Thrsp, Timp4, Tjp1, Tlcd1, Tlcd3b, Tmem170b, Tmem184b, Traf4, Trim35, Trpc2, Vax2, Vegfa, Wasf1, Wwp1, Zbtb8b, Zcchc9, Zfp180, Zfp292, Zfp410, Zfyve9, Zmynd10, Zrsr2-ps1, Zswim5

Down-regulated or lower (250):
2700099C18Rik, 4933428G20Rik, Ace2, Acot2, Actc1, Actn2, Adamts9, Adamtsl5, Adrb2, AI607873, Alg3, Amot, Ankrd2, Ankrd35, Anxa11, Apoh, Atic, Bdh1, Bdh2, Bgn, Bora, Btg2, C1qtnf6, C1ra, Ccn2,
Ccn5, Ccnd1, Cd59a, Cdc50b, Cdk2ap1rt, Cdk5rap1, Cdkl1, Cdkn1a, Cebpd, Cercam, Cfap43, Chid1, Chrm3, Chrna1, Cimap1d, Col12a1, Col14a1, Col16a1, Col1a1, Col1a2, Col5a1, Col5a2, Coq4, Cpxm1, Crtac1,
Cryab, Csprs, Csrp3, Cthrc1, Ctsf, Cyp11a1, D430019H16Rik, Dbndd1, Dlgap5, Dnm1, Dok5, Gpt, Drc1, Dusp18, Dzip1, Ect2l, Elovl3, Emc1, Eme2, Errfi1, Etv5, Fa2h, Fabp3, Fbn1, Fhl1,
Fignl1, Fn1, Fndc1, Fntb, Fst, Fstl1, Fundc1, Gabarapl1, Galnt11, Gdap1, Gdf10, Gins2, Glb1l, Gltp, Gm10123, Gm10146, Gm11847, Gm14387, Gm15501, Gm17084, Gm18782, Gm20422, Gm28035, Gm28437, Gm4202,
GM42688, Gpam, Gpr153, Gprin3, Grin3b, Gtf2a1, Gulo, Gvin-ps4, Haghl, Hcfc1r1, Hspa1l, Hspa2, Hspb6, Hspb7, Htra1, Hvcn1, Idi1-ps1, Ifi211, Irf2bp2, Irf2bpl, Irs2, Itgb1bp2, Itgb6, Jup, Kcp,
Kif20a, Kif2c, Klf1, Kremen1, Kremen2, Lmod2, Lpcat3, Lrp11, Lrrc17, Lrrc8d, Lrrk1, Lrtm2, Lum, Ly9, Lyplal1, Mad2l2, Map3k20, Mastl, Mblac1, Me2, Mfap4, Mmp14, Mmp2, Mrc2, Mthfd2,
Musk, Mvp, Mycl, Myh2, Myh3, Myl12a, Myom3, Nat8f1, Ncapg2, Nid2, Nrde2, Ntpcr, Oasl2, Ogdhl, P2ry6, Pam, Pck1, Pcolce, Pde10a, Pdk4, Pebp4, Pigt, Pkhd1l1, Pla2g3, Plekhh1,
Plk1, Plxnc1, Pnpla2, Podn, Postn, Ppcs, Ppic, Prg4, Prss55, Rab15, Raet1e, Rell1, Rest, Rgs14, Rhbdl1, Rogdi, Rpl31-ps8, Rrp12, Scfd2, Scn5a, Sema3b, Sergef, Serhl, Serpine1, Serpinf1,
Sgk1, Sgsh, Siglec1, Sik1, Slc22a1, Slc35b2, Slc35f6, Slc37a1, Slc4a3, Slit3, Snai1, Sod3, Spsb1, Ssc4d, Ssc5d, Stk32a, Sulf2, Sumf1, Svep1, Sytl1, Tas1r3, Tbl1xr1, Tcta, Tgfbr3l, Thbs2,
Thbs4, Thoc5, Thy1, Tmem17, Tpbg, Trappc12, Trbv3, Trim52, Trnp1, Ttc38, Ttc9, Twf2, Ubxn11, Ucp2, Ucp3, Usp54, Wdfy1, Wfs1, Xntrpc, Xxylt1, Zbp1, Zbtb32, Zfp1007, Zfp133-ps, Zfp157
